Pathway: Androgen
Species: Mus musculus
Database: PROGENy, top 500 responsive genes
Method: consensus signature learned from many pathway perturbation experiments; genes are ordered by significance

Genes that rise when the pathway is active (294):
- Tmprss2: weight 11.49
- Nkx3-1: weight 10.62
- Mboat2: weight 10.47
- AA986860: weight 11.39
- Slc38a4: weight 7.36
- Mtmr9: weight 6.13
- Adam7: weight 3.11
- Abcc4: weight 9.37
- Eaf2: weight 6.94
- Klk1b11: weight 14.61
- Klk1b22: weight 14.61
- Klk1b24: weight 14.61
- Klk1: weight 14.61
- Klk1b8: weight 14.61
- Klk1b21: weight 14.61
- Klk1b4 (kallikrein 1-related pepidase b4): weight 14.61
- Klk1b1: weight 14.61
- Klk1b26: weight 14.61
- Klk1b3 (kallikrein 1-related peptidase b3): weight 14.61
- Klk1b16: weight 14.61
- Klk1b5: weight 14.61
- Klk1b27: weight 14.61
- Klk1b9: weight 14.61
- Otulinl: weight 7.71
- Pex10: weight 5.75
- Snai2: weight 19.82
- Camkk2: weight 3.74
- Bmpr1b: weight 4.63
- F5 (coagulation factor V): weight 6.09
- Lifr: weight 8.61
- Mak: weight 5.31
- Gnmt: weight 5.67
- Mpc2: weight 5.89
- Cldn8 (claudin 8): weight 7.83
- Lpar3: weight 5.85
- Ell2: weight 6.57
- Lrig1 (leucine-rich repeats and immunoglobulin-like domains 1): weight 6.63
- Nppc: weight 4.05
- Elk4: weight 2.73
- Cbll1: weight 5.33
- Aff3: weight 2.48
- Sgk1: weight 12.82
- Stk39: weight 6.93
- Malt1: weight 6.67
- Crot: weight 4.36
- Pgc: weight 4.75
- Steap4: weight 9.19
- Nsmaf (neutral sphingomyelinase (N-SMase) activation associated factor): weight 3.28
- Maf: weight 5.86
- Frk: weight 4.70
- Cenpn: weight 8.49
- Sord: weight 5.78
- Iqgap2: weight 5.12
- Mphosph9: weight 5.11
- Chrna2 (cholinergic receptor nicotinic alpha 2 subunit): weight 3.33
- Klf15: weight 2.83
- Acsl3: weight 8.26
- Spdef: weight 3.75
- Fzd5: weight 4.69
- Csgalnact1: weight 6.85
- Dnase2b: weight 3.01
- Phf8: weight 1.87
- Eci3: weight 4.27
- Eci2: weight 4.27
- Adprm: weight 4.13
- Grhl2: weight 4.30
- Endod1: weight 6.52
- Azgp1: weight 5.82
- Igf1: weight 2.68
- Pde9a: weight 2.90
- Ppp2cb: weight 2.35
- Rab3b: weight 4.39
- Sec14l2: weight 4.39
- Psmd8 (proteasome (prosome, macropain) 26S subunit, non-ATPase, 8): weight 3.66
- Ube2j1: weight 3.76
- Pak1ip1: weight 7.69
- Selenop: weight 6.34
- Trpm8: weight 3.84
- Scap: weight 2.93
- Mccc2: weight 2.81
- Nnmt: weight 6.09
- Greb1: weight 5.56
- Abhd2: weight 5.23
- Pnlip: weight 2.44
- Mapk6: weight 3.25
- Mpzl1: weight 2.50
- Rab27a: weight 4.19
- Trim36: weight 3.34
- Orc5: weight 3.28
- Chka (choline kinase alpha): weight 3.74
- Abcc1: weight 3.45
- Ppp1cb: weight 3.36
- Hebp2: weight 2.82
- Ola1: weight 2.34
- Tenm1: weight 2.38
- Inpp4b (inositol polyphosphate-4-phosphatase, type II): weight 4.80
- Rarb: weight 2.70
- Slc43a1: weight 4.04
- Irs2: weight 6.85
- Fech: weight 2.57
- Socs2: weight 4.66
- Mycbp2: weight 2.54
- Slc35f2 (solute carrier family 35, member F2): weight 4.54
- Atp1a1: weight 2.78
- Kcnd2: weight 2.77
- Ficd: weight 3.22
- Tiparp: weight 8.33
- Cngb3 (cyclic nucleotide gated channel beta 3): weight 1.08
- Slc16a6: weight 6.47
- Atmin: weight 2.74
- Spryd7: weight 2.28
- Dbi: weight 5.25
- Map9: weight 3.22
- Dnajb9 (DnaJ heat shock protein family (Hsp40) member B9): weight 4.90
- Lin7b: weight 2.02
- Prkch: weight 3.09
- Nt5dc3: weight 3.01
- Wnt7b: weight 2.72
- Fam110b (family with sequence similarity 110, member B): weight 2.69
- Hpgd: weight 7.54
- Cartpt: weight 1.18
- Tex2: weight 3.30
- Mtor: weight 1.59
- Acsm1: weight 1.17
- Dcaf6: weight 2.66
- Bbx: weight 2.97
- Lcp1: weight 3.69
- Slc19a2: weight 5.28
- Degs1: weight 5.09
- Stk17b (serine/threonine kinase 17b (apoptosis-inducing)): weight 3.69
- Acaca: weight 2.30
- Ssr1: weight 2.22
- Gnai1: weight 3.34
- Pnma1 (paraneoplastic antigen MA1): weight 3.46
- Gcfc2 (GC-rich sequence DNA binding factor 2): weight 3.11
- Gucy1a1 (guanylate cyclase 1, soluble, alpha 1): weight 2.68
- Arhgap6: weight 1.79
- Appbp2: weight 2.98
- Tnfrsf10b (tumor necrosis factor receptor superfamily, member 10b): weight 2.90
- Bcap29 (B cell receptor associated protein 29): weight 2.12
- Serp1: weight 2.08
- Ehf: weight 3.18
- Cnksr2: weight 1.82
- Chpt1: weight 2.71
- Mtmr2: weight 2.14
- Hsd17b11: weight 3.39
- Prr15l: weight 3.81
- Gmppa: weight 1.81
- Ank: weight 2.87
- Wdr44: weight 1.66
- Map7d1: weight 2.54
- Erp44: weight 1.28
- Kdelr2: weight 2.31
- Lyve1: weight 5.51
- Klf5 (Kruppel-like transcription factor 5): weight 5.16
- Ern1: weight 2.63
- Ndrg1: weight 10.62
- Atp11b: weight 1.83
- Creb3l2: weight 2.19
- Herpud1: weight 3.35
- Nat2: weight 4.37
- Hipk2: weight 2.87
- Taok3: weight 2.08
- Bmpr1a: weight 2.37
- Npc1 (NPC intracellular cholesterol transporter 1): weight 2.17
- Il1r1: weight 3.40
- Gorasp2: weight 1.93
- Tmem47: weight 3.59
- Cdc42ep3: weight 4.80
- Ergic2: weight 1.84
- Sc5d: weight 2.38
- Sap30: weight 1.92
- Rreb1: weight 0.91
- Lrch1: weight 1.95
- Thrb: weight 2.05
- Smpd2: weight 2.01
- Clgn: weight 3.63
- Pgm3: weight 2.42
- Nkx3-2: weight 1.76
- Ift57: weight 1.95
- Kctd3: weight 2.75
- Ptrh2: weight 2.58
- Ppfibp1 (PTPRF interacting protein, binding protein 1 (liprin beta 1)): weight 1.79
- Slco2a1 (solute carrier organic anion transporter family, member 2a1): weight 5.02
- Cyp11a1: weight 1.36
- Sh3bgrl: weight 2.98
- Cmc2: weight 3.92
- Nfkbia: weight 5.74
- Glrx2: weight 3.39
- Tmem39a: weight 1.56
- Vcl: weight 2.29
- Rnf2: weight 1.27
- Elovl2: weight 3.26
- Ube2e1: weight 1.67
- Aldh1a3: weight 4.43
- Ube2d1: weight 1.91
- Spata2: weight 1.51
- Fads2: weight 2.07
- Lat2 (linker for activation of T cells family, member 2): weight 1.31
- Golga5: weight 2.10
- Crisp1: weight 2.20
- Adra2a: weight 2.15
- Ssr3: weight 2.74
- Styk1: weight 2.16
- Arhgap1: weight 1.11
- Slc25a37: weight 2.28
- Uso1: weight 1.92
- Osbp: weight 1.17
- Dsc1: weight 1.82
- Extl2: weight 2.64
- Fkbp11: weight 2.01
- Spcs3: weight 2.37
- Nans: weight 1.75
- Rnf14: weight 1.84
- Wdr41: weight 1.30
- Klhl36: weight 1.35
- Meaf6: weight 1.53
- Cab39l: weight 1.82
- Hus1: weight 1.29
- Klhl29 (kelch-like 29): weight 1.01
- Polr1f: weight 2.05
- Derl1: weight 1.29
- Rnf41: weight 1.67
- Angpt2: weight 2.11
- Zfp652 (zinc finger protein 652): weight 2.91
- Sec24a: weight 2.51
- Maoa: weight 3.43
- Nsdhl: weight 2.17
- Mogat2: weight 0.87
- Ssr2 (signal sequence receptor, beta): weight 1.69
- Cd2ap: weight 1.62
- Cap2: weight 2.12
- Pds5b: weight 1.25
- Itgav: weight 2.94
- Dnajc10: weight 1.96
- Bbs4: weight 1.89
- Zbtb1: weight 1.95
- Abitram (actin binding transcription modulator): weight 1.56
- Wwp1: weight 2.35
- Copb1 (coatomer protein complex, subunit beta 1): weight 1.37
- Mcph1: weight 1.02
- Il20ra: weight 1.26
- Pcnx2: weight 1.07
- Zfyve16: weight 1.68
- Pigh: weight 1.60
- Fdft1: weight 2.53
- Fam107a: weight 0.97
- Trim24: weight 1.08
- Thumpd1: weight 1.84
- Marchf5: weight 1.59
- Dpp4: weight 2.01
- Fasn: weight 1.87
- Hmgcr (3-hydroxy-3-methylglutaryl-Coenzyme A reductase): weight 3.84
- Tg: weight 1.01
- Ntaq1: weight 2.02
- Crym: weight 1.52
- Tmed10: weight 1.57
- Ssx2ip: weight 1.74
- Cebpd (CCAAT/enhancer binding protein delta): weight 3.50
- Thrap3: weight 1.33
- Gcnt1: weight 3.04
- Smap1: weight 1.87
- Dnajc3: weight 2.12
- Lama1 (laminin, alpha 1): weight 1.00
- Ccdc81: weight 1.21
- Klhl9: weight 1.19
- Hopx: weight 1.16
- Nudt9: weight 1.42
- Bicd2 (BICD cargo adaptor 2): weight 1.72
- Casd1 (CAS1 domain containing 1): weight 1.39
- Prkab2 (protein kinase, AMP-activated, beta 2 non-catalytic subunit): weight 2.31
- Golph3: weight 2.22
- Ttc12 (tetratricopeptide repeat domain 12): weight 1.06
- Fbxw11: weight 1.34
- Crispld2: weight 1.99
- Reps1: weight 1.03
- Slc25a16: weight 1.01
- Twist1: weight 2.62
- Entpd2: weight 0.79
- Gtf2a2: weight 1.56
- Hsd17b4 (hydroxysteroid (17-beta) dehydrogenase 4): weight 1.28
- Pla1a (phospholipase A1 member A): weight 2.02
- Gabrb3: weight 1.10
- Prdm4: weight 1.33
- Tsku: weight 2.41
- Abhd3: weight 2.23
- Kl: weight 1.55
- Usp8: weight 1.51
- Lman1: weight 1.70
- Acsm3: weight 1.48
- Rab28: weight 0.98
- Ppm1a: weight 1.33
- Mertk: weight 1.33
- Dock4: weight 1.92

Genes that fall when the pathway is active (206):
- Oprk1: weight -5.63
- Slitrk3: weight -3.32
- Cdk8: weight -4.29
- Gpr63: weight -3.23
- Hoxc13: weight -3.63
- Acp3 (acid phosphatase 3): weight -3.01
- Tspan3: weight -3.05
- Mynn: weight -2.92
- Fut8: weight -4.41
- Manea: weight -4.00
- Gcg (glucagon): weight -2.17
- Tmem38b: weight -4.13
- Kalrn: weight -1.19
- Colec12: weight -3.88
- Dennd1b: weight -3.52
- Trim45: weight -2.48
- Grb10: weight -4.89
- Snrk: weight -2.29
- Saysd1 (SAYSVFN motif domain containing 1): weight -1.61
- Bard1: weight -4.81
- Galnt10: weight -2.97
- Crebzf: weight -1.84
- Man1a: weight -6.21
- Pitx1: weight -2.68
- Myrip: weight -3.02
- Mapre2: weight -1.92
- Tulp4: weight -3.19
- Efcab11: weight -1.69
- Insl5: weight -1.38
- Mid1: weight -3.30
- Ints8: weight -2.77
- Amigo2: weight -8.63
- Tapt1 (transmembrane anterior posterior transformation 1): weight -1.42
- Tgm3: weight -1.80
- Zbbx: weight -1.67
- Efhc2: weight -1.71
- Apof: weight -1.31
- Sptlc3: weight -2.81
- Ltn1: weight -2.45
- Slc12a6: weight -2.69
- Cnga1: weight -1.62
- Bmerb1: weight -2.09
- Mylk: weight -3.09
- Fzd3: weight -2.98
- Micu1: weight -2.34
- Serpini1: weight -3.50
- Luzp2: weight -1.73
- Hoxb13: weight -2.20
- Bche: weight -3.77
- Ptbp2: weight -2.02
- Ralb: weight -2.71
- Dgkh: weight -1.99
- Ccdc93: weight -1.70
- Rbfox2: weight -1.41
- Adam22: weight -1.03
- Pkp4: weight -2.05
- Lpcat4: weight -1.82
- Plppr1: weight -1.46
- Nova1 (NOVA alternative splicing regulator 1): weight -1.27
- Ddx42: weight -1.80
- Abcg1: weight -2.79
- Gper1: weight -2.07
- Pdss2: weight -0.98
- Gask1b: weight -5.30
- Plpp2: weight -2.17
- Slc20a2: weight -2.32
- Cobl: weight -2.29
- Ndufv1: weight -1.30
- Rnft2: weight -1.87
- Tspan5: weight -2.38
- Sema6a: weight -2.61
- Camk1d (calcium/calmodulin-dependent protein kinase ID): weight -1.85
- Slc44a1: weight -2.28
- Stk3 (serine/threonine kinase 3): weight -1.75
- Ptprr: weight -3.50
- Uqcc1: weight -1.39
- Pknox2: weight -1.33
- Abca12: weight -3.34
- Myt1: weight -0.85
- Col5a2: weight -3.26
- Patz1: weight -1.32
- Macir: weight -3.25
- Garnl3: weight -0.89
- Rnf34: weight -1.68
- Hspa1l: weight -1.26
- Osr2: weight -4.57
- Htatsf1: weight -1.79
- Abca1: weight -2.18
- Mtrex (Mtr4 exosome RNA helicase): weight -1.62
- Pou2f3: weight -1.20
- St3gal1 (ST3 beta-galactoside alpha-2,3-sialyltransferase 1): weight -3.07
- Radx: weight -1.30
- Rap1b (RAS related protein 1b): weight -2.17
- Dmrt1: weight -1.22
- Coq7 (demethyl-Q 7): weight -1.35
- Prpf6: weight -1.64
- Kif5b (kinesin family member 5B): weight -2.03
- Pik3r3: weight -2.80
- Afg3l2: weight -1.29
- Gle1: weight -1.06
- Anp32e: weight -2.97
- Dnaaf11 (dynein axonemal assembly factor 11): weight -1.34
- Cand1: weight -1.19
- Scyl3: weight -2.23
- Enc1 (ectodermal-neural cortex 1): weight -4.19
- Swap70: weight -1.83
- Wls: weight -2.96
- Atp2b1: weight -3.86
- Nek1 (NIMA (never in mitosis gene a)-related expressed kinase 1): weight -1.54
- Hnrnph1: weight -1.57
- Coq6: weight -1.29
- Adgrb2: weight -1.37
- Lasp1: weight -2.19
- Flot2 (flotillin 2): weight -1.53
- Ncbp2: weight -1.43
- Atp8a1: weight -1.67
- Rgs10 (regulator of G-protein signalling 10): weight -1.67
- Ffar2 (free fatty acid receptor 2): weight -2.38
- Hfe: weight -1.04
- Evc: weight -0.92
- Rexo2: weight -1.79
- Tmem131l: weight -2.01
- M6pr: weight -1.94
- Bambi: weight -5.31
- Tmem106c: weight -2.07
- Kcns3: weight -2.81
- Kcnj3 (potassium inwardly-rectifying channel, subfamily J, member 3): weight -1.18
- Rgs17 (regulator of G-protein signaling 17): weight -2.46
- Rap2b: weight -1.94
- Baz1b: weight -0.98
- Ctc1: weight -1.00
- Magi1: weight -0.85
- Hdac1: weight -1.82
- Net1: weight -3.03
- Tmem132a: weight -1.20
- Deptor: weight -2.71
- Tspan15: weight -1.89
- Kdm5a: weight -1.51
- Atp6v1h: weight -1.09
- Dctn1: weight -1.27
- Tspan9: weight -0.93
- Spint2: weight -1.57
- Tnfrsf21 (tumor necrosis factor receptor superfamily, member 21): weight -4.10
- Nab1: weight -1.78
- Nono: weight -1.41
- Hnrnpm: weight -1.27
- Eps8: weight -2.61
- Insig2: weight -5.00
- Aida (axin interactor, dorsalization associated): weight -1.85
- Vav3: weight -2.83
- Ago4: weight -1.56
- Dennd2b: weight -2.32
- Colec10: weight -1.46
- Ppp2r2a: weight -1.81
- Map3k20 (mitogen-activated protein kinase kinase kinase 20): weight -1.64
- Sdc4: weight -4.20
- Hadha: weight -1.19
- Ergic3: weight -0.96
- Gtf2e1: weight -2.13
- Stac (src homology three (SH3) and cysteine rich domain): weight -1.35
- Ndufaf4: weight -2.81
- Cbx6: weight -2.00
- Ipo8: weight -1.28
- Pik3ip1: weight -2.18
- Ralgps1: weight -0.79
- Rfx3: weight -1.41
- Fbxl7: weight -1.65
- Fam111a: weight -1.78
- Selenbp1: weight -3.40
- Rab27b: weight -2.23
- Phc1: weight -1.38
- Kdm4d: weight -0.93
- Rbm12b2: weight -1.06
- Rbm12b1: weight -1.06
- Pura: weight -1.09
- Trim23: weight -1.70
- Nts: weight -1.86
- Lgals4: weight -0.92
- Morc3: weight -2.04
- Ldaf1: weight -1.95
- Parl: weight -1.25
- Sccpdh: weight -1.70
- Slc16a2 (solute carrier family 16 (monocarboxylic acid transporters), member 2): weight -1.57
- Stmn4: weight -0.78
- Gls2: weight -1.50
- Wdr91: weight -1.52
- Tspan8: weight -2.02
- Ddc: weight -1.73
- Hspa4l: weight -2.54
- Sirt5: weight -0.78
- Dcaf15: weight -1.06
- Ift27: weight -0.83
- Map3k13: weight -1.08
- Shc3 (src homology 2 domain-containing transforming protein C3): weight -1.05
- Aip: weight -1.28
- Epha1: weight -0.71
- Slc6a13: weight -0.89
- Exph5: weight -1.49
- Sugp1: weight -0.82
- Etfdh: weight -1.42
- Babam1: weight -1.24
- Csrnp3: weight -0.92
- Cbfa2t2: weight -1.20
- Atg7: weight -1.00
- Trim32 (tripartite motif-containing 32): weight -1.24
- Nup107: weight -2.44
